CPC006 H1299 6H-hdac6 inhibitor isox-10.0
Homo sapiens, Enrichr library LINCS L1000 Chem Pert

Set type: genes differentially expressed after treatment with a drug or compound
Resource: https://clue.io/

Up-regulated or higher (96):
- ABCC3 (ATP binding cassette subfamily C member 3)
- ACAA2 (acetyl-CoA acyltransferase 2)
- ACKR4 (atypical chemokine receptor 4)
- ACO2 (aconitase 2)
- ADAM17 (ADAM metallopeptidase domain 17)
- AFF1 (ALF transcription elongation factor 1)
- AKT1 (AKT serine/threonine kinase 1)
- ALDH7A1 (aldehyde dehydrogenase 7 family member A1)
- ALDH9A1 (aldehyde dehydrogenase 9 family member A1)
- ALDOA (aldolase, fructose-bisphosphate A)
- ANKRD34C (ankyrin repeat domain 34C)
- AOC3 (amine oxidase copper containing 3)
- APBA1 (amyloid beta precursor protein binding family A member 1)
- APOE (apolipoprotein E)
- ARID1A (AT-rich interaction domain 1A)
- ARPP19 (cAMP regulated phosphoprotein 19)
- ATP6V0A1 (ATPase H+ transporting V0 subunit a1)
- ATXN2L (ataxin 2 like)
- AURKA (aurora kinase A)
- AVP (arginine vasopressin)
- BABAM2 (BRISC and BRCA1 A complex member 2)
- BCKDHB (branched chain keto acid dehydrogenase E1 subunit beta)
- BMP15 (bone morphogenetic protein 15)
- BNC2 (basonuclin zinc finger protein 2)
- CARMIL1 (capping protein regulator and myosin 1 linker 1)
- CD8B (CD8 subunit beta)
- CDKN2D (cyclin dependent kinase inhibitor 2D)
- CEP85 (centrosomal protein 85)
- CLEC1B (C-type lectin domain family 1 member B)
- CLOCK (clock circadian regulator)
- COL4A3 (collagen type IV alpha 3 chain)
- COPS7B (COP9 signalosome subunit 7B)
- COPS8 (COP9 signalosome subunit 8)
- COPZ1 (coat protein complex I subunit zeta 1)
- COPZ2 (coat protein complex I subunit zeta 2)
- CPNE6 (copine 6)
- CTNNA1 (catenin alpha 1)
- CYLC1 (cylicin 1)
- CYP51A1 (cytochrome P450 family 51 subfamily A member 1)
- DDX27 (DEAD-box helicase 27)
- DDX52 (DExD-box helicase 52)
- DENR (density regulated re-initiation and release factor)
- DHRS12 (dehydrogenase/reductase 12)
- DMTN (dematin actin binding protein)
- DMWD (DM1 locus, WD repeat containing)
- DNAH3 (dynein axonemal heavy chain 3)
- DR1 (down-regulator of transcription 1)
- EMG1 (EMG1 N1-specific pseudouridine methyltransferase)
- ENDOU (endonuclease, poly(U) specific)
- EPB41L1 (erythrocyte membrane protein band 4.1 like 1)
- ERG (ETS transcription factor ERG)
- ESR1 (estrogen receptor 1)
- ETAA1 (ETAA1 activator of ATR kinase)
- ETHE1 (ETHE1 persulfide dioxygenase)
- FAM182B (family with sequence similarity 182 member B)
- FOSL2 (FOS like 2, AP-1 transcription factor subunit)
- GBE1 (1,4-alpha-glucan branching enzyme 1)
- GHRHR (growth hormone releasing hormone receptor)
- GNAI3 (G protein subunit alpha i3)
- GRID2 (glutamate ionotropic receptor delta type subunit 2)
- GRK6 (G protein-coupled receptor kinase 6)
- GRM1 (glutamate metabotropic receptor 1)
- HERC6 (HECT and RLD domain containing E3 ubiquitin protein ligase family member 6)
- HIC2 (HIC ZBTB transcriptional repressor 2)
- HSPG2 (heparan sulfate proteoglycan 2)
- HSPH1 (heat shock protein family H (Hsp110) member 1)
- HUS1 (HUS1 checkpoint clamp component)
- IDS (iduronate 2-sulfatase)
- IGFBP1 (insulin like growth factor binding protein 1)
- ISOC1 (isochorismatase domain containing 1)
- ITGB4 (integrin subunit beta 4)
- KCNAB1 (potassium voltage-gated channel subfamily A regulatory beta subunit 1)
- KIF18B (kinesin family member 18B)
- LAMA3 (laminin subunit alpha 3)
- LILRB3 (leukocyte immunoglobulin like receptor B3)
- MCOLN1 (mucolipin TRP cation channel 1)
- MELK (maternal embryonic leucine zipper kinase)
- MTERF3 (mitochondrial transcription termination factor 3)
- MYO10 (myosin X)
- NPHP4 (nephrocystin 4)
- NRG1 (neuregulin 1)
- PGAM1 (phosphoglycerate mutase 1)
- PLS1 (plastin 1)
- PMAIP1 (phorbol-12-myristate-13-acetate-induced protein 1)
- POU3F2 (POU class 3 homeobox 2)
- PPIG (peptidylprolyl isomerase G)
- PROS1 (protein S)
- RELB (RELB proto-oncogene, NF-kB subunit)
- RETREG2 (reticulophagy regulator family member 2)
- SBSPON (somatomedin B and thrombospondin type 1 domain containing)
- SOX4 (SRY-box transcription factor 4)
- TAF7L (TATA-box binding protein associated factor 7 like)
- TBPL1 (TATA-box binding protein like 1)
- TEDC2 (tubulin epsilon and delta complex 2)
- TGOLN2 (trans-golgi network protein 2)
- YWHAE (tyrosine 3-monooxygenase/tryptophan 5-monooxygenase activation protein epsilon)

Down-regulated or lower (53):
BLK, ZWILCH, TOX4, H1-1, ZSCAN2, MVB12B, CEP76, KNG1, CTRL, CYP2A7P1, HFE, DAXX, XPO7, CLIP1, PRDX6, CYP1A1, CNOT4, BCAR3, DHRS2, GPX3, ABCA6, GNAS, ABCA5, FBXO11, ATRX,
ARHGAP25, EVI2B, ACVR1, SH3BP5, CEBPA, NALF2, DCAF8, ABHD2, FBXL5, HAVCR1, PTK2B, KRT10, SIRT5, APC2, ZSWIM1, KCND3, JMJD6, OGT, HLA-DMB, FBXW12, DMAC2L, TUBB6, ERLIN1, FUBP1, BICD1,
ZSCAN18, HHEX, PCM1
